# HM13

Organism: Homo sapiens
Source: Harmonizome dataset CM4AI KOLF21J CRISPRi Gene Perturbation Atlas
Set type: gene perturbation
Association: gene-gene perturbation associations by differential expression of gene A following perturbation of gene B
Measurement: gene expression by RNA-seq

histocompatibility (minor) 13. The protein encoded by this gene, which localizes to the endoplasmic reticulum, catalyzes intramembrane proteolysis of some signal peptides after they have been cleaved from a preprotein. This activity is required to generate signal sequence-derived human lymphocyte antigen-E epitopes that are recognized by the immune system, and to process hepatitis C virus core protein. The encoded protein is an integral membrane protein with sequence motifs characteristic of the presenilin-type aspartic proteases. Multiple transcript variants encoding several different isoforms have been found for this gene. [provided by RefSeq, Jul 2008] (NCBI Entrez Gene Database, 81502)

Increased expression (212):
STAR, SLC46A3, GNLY, BSND, CABP4, NANOS3, FABP1, TSGA13, CRISP3, SERPINA10, USP26, SLC6A7, CFAP99, TMIE, PCDHA3, FAM153A, FOLR1, CD5, SOX1, DNAJC5G, SKOR2, ZNF560, MSC, MISP, TRPC5OS,
SPACA1, LVRN, ABCA6, HIC1, PMCH, FGF7, COPZ2, RGPD3, RGPD4, TNIP3, PECAM1, TPSD1, OR13C3, TDRD6, TDRD9, LCN12, LCN15, FGF8, CSNK2A2IP, IRAG2, MCHR2, AVPR1A, LTB4R2, SPEM1, OR2T8,
RSPH4A, CYP2C8, SQOR, STYXL2, GPRASP3, CIMAP1B, C20orf204, GLYATL1B, CPHXL, CFAP299, CFAP97D1, JAML, PLAAT2, TRIM31, RDH8, BDKRB1, NPFF, C6orf118, NHLRC1, C1orf162, ZIC4, C10orf62, CD79A, OLAH, EXOC3L1,
CLDN22, TSPO2, IMPG2, OR7D2, TUBA4B, DLK2, TMEM119, GPR132, FAM131C, OOSP1, MAL, CPSF4L, ZNF470, FAM135B, C2CD4B, PRSS57, FOXN4, LIMS3, SAMD5, ZC3H11D, SPEF1, SUN5, ITGB6, ANKRD55, DDX4,
CMPK2, PATE1, CIDEA, PATE4, BTNL2, PIH1D2, OR7E24, SEBOX, CPA2, EFCAB9, TRIM50, LMOD3, SERPINA5, BRDT, RSAD2, PPP1R14C, P2RX3, EMILIN1, ERMN, PRSS37, PCDHGA11, GPRC5A, OR52N2, POU4F3, C10orf105,
AOC1, HLA-G, CNGB1, SLC17A3, GALNT5, MB, PRG2, GOLGA8Q, G6PC2, MMP10, CD8A, PATE2, VCAM1, DHRS9, LHX5, CTXN2, ITGA8, NMBR, AQP1, APOL4, GCM1, TMEM86B, GCNT3, SERF1A, SLC39A7,
CAVIN1, SNAP25, HSBP1L1, KDM2A, ZCRB1, NFIL3, TMEM154, PSPH, SDF2L1, MREG, MANF, NBN, CMTM1, NKD2, PTX3, C1QTNF12, VSTM2A, PLS3, CERS4, CNDP2, TCEAL9, LIN9, CPNE3, DPCD, GRID2,
NOP14, SAFB, PDIA3, ZBTB42, OR14A16, CASTOR2, MARCKSL1, KIFC1, ITGB3BP, COL4A4, ZMYND10, SERPINB4, TIPRL, LYSMD2, DDAH2, CEP57, ERGIC3, SH3BGRL3, KLHL10, NAIF1, UROD, POPDC3, KLF5, NETO2, MCL1,
TIGD2, FICD, HINT2, MYRFL, PKP4, ARID5A, PIP5K1A, CRK, ZDBF2, B3GAT2, RBM5, L1TD1

Decreased expression (100):
PTH2, SH2D7, LKAAEAR1, KIF19, SLC28A2, ZNF404, ENPP3, SLC22A14, HAPLN1, FXYD3, AIFM3, NFAM1, NME8, TNFAIP3, PTGFR, CYP2E1, PLIN4, FAM24B, TNFSF4, LANCL3, XK, NYX, TMEM179, MLANA, ADCY4,
IL16, DNAI7, CRACR2A, PDZRN4, BTG4, SERPING1, ZNF777, AMIGO2, TBL3, HM13, SGCZ, PAPSS2, SCN1A, ISM1, TTBK2, CHPT1, CILP2, CLEC2L, SPOCK1, ZDHHC24, P2RY12, MTUS1, PRDX3, TWIST2, MRPS11,
OSGIN2, MPDZ, NBEAL2, ADAMTS18, NAIP, RNF123, PROK2, MYH11, SETD4, CRYAB, HYPK, PLK5, SLC24A4, GDF3, NAA80, ZNF433, PSD4, NAP1L5, MAP3K12, ZNF215, RBM11, AAMDC, MTFP1, NOP9, ZDHHC3,
ARL17B, ETV5, CHMP6, CORO1A, PON3, TECR, ARRB2, MYOZ1, FAM163B, TMEM144, GPCPD1, KLHDC7A, CALN1, ODF2, PHF7, HYCC2, TESK2, INTS11, N4BP2, TGFBR3L, B3GNT4, ADGRV1, SP140L, KIFBP, RBM34
